Organism: Homo sapiens
Source: Enrichr library LINCS L1000 Chem Pert
Set type: genes differentially expressed after treatment with a drug or compound
Resource: https://clue.io/

Up-regulated or higher (116):
ACACA, ACOX3, ACTG1, ADAM11, ADAM23, ADH5, AK2, AKIRIN2-AS1, AKR1A1, ALDOB, AMACR, AMZ2, ANP32A, ANXA2P1, AP2S1, APBB2, APOE, ASAP2, ASRGL1, ATP1A1, BACE1, BHLHE40, BLCAP, BSPRY, BTF3P11,
BUB1, C11ORF48, C2CD5, CARMIL1, CBLL1, CCL25, CCND2, CCR3, CCR9, CD81, CDC14A, CDC40, CDH10, CDH3, CDHR1, CEP104, CEP76, CHRNA9, CLDN7, COL8A2, COX16, CPA4, CPD, CSF3R, CYLD,
CYP2J2, CYP2W1, DCAF10, DDX18, DICER1, DRD2, DTL, DYNC2LI1, DYRK2, DYSF, EIF1B, ELAVL1, ELP3, EMX1, EP300, ERLIN1, FBXL12, FGF5, FOXC2, GRID2, GRM1, GRN, HNF4G, HSP90B1, HSPA13,
HSPH1, IGHM, JPT2, JUN, KRT4, L1CAM, L1TD1, LAP3, MAIP1, MBNL2, MELK, NALF1, NREP, PAX4, PKLR, PKP3, PMM2, PNP, PPARG, PRAF2, PTK2B, RAD50, RENBP, RITA1, RRP8,
SH3BP5, SLC25A13, SMC1A, SNCA, SPACA9, STIMATE, SYNGR3, TAF1A, TAFAZZIN, THAP11, TLCD3A, TMEM258, UBQLN2, USP14, ZC3H7B, ZNF586

Down-regulated or lower (91):
LBR, DUOX2, PMS2P3, CAPN9, GPR161, CAPNS1, NPY4R, APMAP, TAOK2, CDKL2, ALDH3B1, NRSN2, CPNE3, CAPRIN1, NRXN2, CMA1, PIN1, ARHGAP35, CCDC144A, CAPN3, COCH, CDC25A, CD163, PATJ, FZR1,
MAPK9, HLA-DRA, ARL6IP4, DGCR6L, ZNF274, FXYD7, KLHL22, ATP5MJ, DUSP14, ATP5MG, GNPAT, IL1R1, GABBR1, KLK13, ANO10, ATXN7L1, IL6ST, ERG28, DUSP4, FASTKD5, LHCGR, BMAL1, NET1, CDKL3, NR2E3,
ARL1, C14orf93, CD24, CCL18, AHCYL2, CNOT8, HOXB8, CLEC5A, DYRK2, HAUS7, ZNF132, KIFBP, FOXA2, ACOX1, PRMT8, BMP1, BBLN, FLAD1, ADGRG1, IGFALS, DHX9, ELAVL4, TRAPPC6A, SYNE2, CALD1,
DUSP1, ADGRB3, ETF1, GRIA3, EPB41L2, NPAS2, NUMA1, CNOT4, HPCAL4, PVR, CD164, GABBR2, ARIH2, TCFL5, ATIC, ZNF451

Set: CPC006 MCF7 24H-bo2 (inhibits rad51)-40.0
